# BUB1B knockdown 96h PC3

Organism: Homo sapiens
Source: Enrichr library L1000 Kinase and GPCR Perturbations
Set type: genes differentially expressed after knockdown, knockout, mutation or overexpression of the named gene
Resource: https://clue.io/

Up-regulated or higher (300):
ABCB11, ABL2, ACIN1, ACOX1, ACSBG1, ADAM7, ADAMTSL2, ADARB1, ADRA1A, ADRB1, AGAP2, AKAP8L, ALDOA, ALOXE3, AMELX, AMELY, ANKRD36BP2, ANKRD55, AP4E1, APOF, ASCL3, ATP5F1B, ATXN3, AZGP1P1, B4GALT1,
BOK, BTBD7, BTC, C14ORF56, C1orf50, C2orf72, CA5A, CACNA1B, CAMK4, CCDC33, CCDC82, CCIN, CCNK, CCT8L2, CDC25B, CDH20, CDKN2A-AS1, CEACAM21, CEPT1, CFAP68, CHRNA4, CHRNB4, CHRND, CLCNKB, CLDN14,
CLEC4M, CLSPN, CMKLR2, CNOT4, COLEC10, COQ8B, CPLX2, CPS1-IT1, CRTC1, CTRL, CYP2B6, CYP2C18, CYSLTR1, DBT, DGKE, DIAPH2-AS1, DISC1, DNAJC28, DOCK6, DOT1L, DRD2, DRD3, ELN, EPN3, ERG28,
ESRRB, FBXO4, FCGR1A, FETUB, FLJ20712, FNDC8, FOXN1, GABRR1, GALR2, GAN, GCC1, GDAP1, GDF5, GIPR, GLRA1, GNAT2, GPLD1, GPR25, GPR3, GPR85, GPX5, GSC2, GSTZ1, GYS2, H2BC14,
HAND2, HCN4, HES2, HIF3A, HLA-DRB4, HNF4G, HOXA6, HOXB8, HS3ST3B1, HTR1D, HTR6, ID2B, IFNA8, IKZF2, IL21R, IL23A, ITCH, ITGB1, JAK3, KCNH1, KCNH6, KCNJ10, KIAA0087, KIR2DL4, KIR3DS1,
KLKB1, KNL1, KRT33A, KRT35, KRT36, KRTAP4-7, LATS1, LCAT, LCOR, LINC00574, LINC01558, LINC02249, LMO1, LOC100093698, LOC100287483, LOC1720, LOC389906, LOC729799, LPA, LPAL2, LRRN2, MAGEB3, MAP2K5, MAP2K7, MASP1,
MASP2, MAX, MC3R, MCF2L2, MEF2D, MFAP3L, MLNR, MROH9, MTMR10, MTMR7, MTMR8, MTNR1B, MUSK, MVD, MVK, MYEF2, MYO7B, NECTIN1, NEU2, NEUROD4, NIN, NOSIP, NPHP1, NR2E3, NRDE2,
ONECUT1, OR10H2, OR11A1, OR3A1, OR7A10, OR7C1, OR7E87P, OTOF, P2RY1, P2RY4, PAPPA2, PARD6B, PCDHB17P, PCDHGA11, PDE4DIP, PDGFA, PDPK1, PHF20, PHF8, PHGDH, PIK3CD, PIN1P1, PITX3, PLEKHH3, PNLIPRP1,
PNMA3, POLR2A, PPARA, PPFIBP2, PPP4R2, PPP4R4, PPY, PPY2P, PRKN, PRO2964, PSG2, PSORS1C1, PTPN21, RAB9BP1, RARS2, RBMXL2, RCAN3, RDH16, RECQL5, RFPL1, RMND5A, RNF121, RNF185, RPA4, RPLP2,
RPS20, RPS28, RUNX1, SACK1E, SAFB, SARDH, SEC14L3, SEMA7A, SGCD, SHH, SIGLEC6, SLC25A42, SLC38A7, SMIM2, SMNDC1, SMOX, SOCS1, SP3P, SPAG11B, SPATA6L, SPO11, SQSTM1, SSTR1, SUGP1, TAS2R4,
TAT, TBX1, TBX4, TEX12, TEX41, TGFBR1, TIGD6, TLL1, TLL2, TMPRSS6, TNFRSF4, TNK1, TNN, TOX4, TP53AIP1, TPT1P8, TRIM3, TRIM46, TRIM48, TRPC5, TRPM1, ULBP1, ULK4, USP2, USP29,
VHL, VPS50, VPS53, VSX1, WFDC8, WNT1, WWP2, XYLB, ZBTB7C, ZFP64, ZIC4, ZNF234, ZNF335, ZNF355P, ZNF460, ZNF484, ZNF549, ZNF613, ZNF674, ZNF749, ZNF780B, ZNF79, ZNF821, ZSCAN32, ZXDB

Down-regulated or lower (300):
GRM6 QTMAN ELP1 ENTREP3 GLE1 ZNF639 ARMCX4 PIGQ AHCTF1 SOCS3 OR1F2P ZFP30 FBXO11 TRAPPC12 EFR3B RPS18 SLC25A6 SPAM1 WRNIP1 CDH8 THNSL1 SCAND2P VPS54 HAP1 SERGEF
AP3B2 IMPG2 CASP2 ITSN2 DUS1L B9D1 DAB1 WNT8B KIAA0586 MPPED1 TAF6L AURKA DGCR6L GPR21 GLRA2 DPEP2 MKRN3 ZNRF4 PCDHA5 ANKRD53 CABP5 TSPY1 TCL6 CDC14A DLGAP2
CIITA LIMS3 FN3KRP PTGDR2 ZFR2 KCNJ5 PCDHGB5 CCZ1 CNTN6 MYO15A TUBGCP2 SARS2 HAUS5 GJA8 AMBN UBC PGRMC1 ACSBG2 MAPRE3 C13ORF41 EIPR1 LILRP2 ABCB6 PHF2 CDC45
TUBB7P ELAC1 SMYD5 ADAMTS8 CFAP70 PEPD HTR7 MBOAT7 ODAD2 DHX57 WNT2B PCDHGA3 ATP5F1D RPS6 NCR1 PTGER3 SLC8A1 CD300C GNRHR LOC100272228 CACNG5 VPS28 SGSH ADAM18 SLC66A1
CABYR RPS10 SOS1 LOC284244 FBXL5 TACR3 H4C6 VDAC1 CFAP74 MSI1 MCMBP DMP1 FABP5 IL9R ADAM22 UNC13A LRRC41 HNRNPD DCLK2 CCR3 GSTCD TEDC2 HMG20B DNM1 ME2
TDRD3 TTPA SNX17 ADCY10 CHMP4A IFNA21 TUBGCP5 PDLIM7 SUZ12 EML3 NPRL2 RNASEH2B TSPAN4 KLF17P1 NT5C NR6A1 TIMM9 PHC3 TAS2R13 NEMP1 IL25 TLR8 PREX2 POLR2I ZNF280B
TDRKH TEX13B ZMYM6 ADAM5 RAB40AL SRGAP3 PCDHGA8 CEP112 EEF2KMT IL12RB1 ACRV1 TXNRD1 NAA80 GK2 ZNF135 CETN1 PAOX PCDHGC3 RHO PBOV1 PSMD12 RANBP17 PPFIA2 KHK B3GAT3
CYLC1 RPS14 USP34 ENOPH1 SLC8A2 TRPC1 TEX13A OGG1 HNRNPA2B1 HCG4B GPATCH4 MCF2 MBD2 LDHAL6B SYCP1 EEF1A1 FMO6P RPL7A DYNLT3 CEP41 RAN ADAM3A TCP11 MYH15 RPL41
TRPC7 HCG9 PRKAG2 KCNC4 GSTT4 PKLR DIPK2B ULK2 ADAM2 PRPS1L1 PRDM9 PART1 IL4 RPL23A OR1A1 KALRN NEUROG1 PCDHGA9 PRKG2 ASIC2 LOC100288594 FOXN3-AS2 EMILIN2 RHOT1 ANKMY1
TNP2 LINC00474 IL5RA PHF24 MTERF3 PCBP3 C3orf36 RTEL1 ITGB1BP1 PRDM5 DMC1 BTN2A3P HSPA1L SIRPB1 SIK2 TFDP3 PCDHA2 SNX29 CLUL1 LYZL6 GFM1 IGHG1 GOLGA6A QTGAL NOS1
CADM4 XCR1 ASIP ADGRE3 OR1E1 CD101 ERC2-IT1 LOC100131825 IL21 MRPS16 GEMIN7 P2RX3 ZNF550 MSH6 CCDC86 CUEDC2 ZPBP PDHA2 EXOSC1 FASTKD2 GRM1 GPR63 GABRA3 LOC441204 KIAA1654
DCC GCFC2 PYGO1 GUCY1A2 MIR600HG KCNAB3 ZC3H7B LAMA4 IFNA17 SLC35F2 ZNF507 CDC25C NPY2R SLC4A5 RPL32 LILRA1 TAF1 TBX5 THRB JADE2 INE1 CNDP2 RPS23 H2AP L3MBTL1
